Gene list: Vemurafenib_CHP-212
Species: Homo sapiens
Database: Harmonizome dataset Tahoe Therapeutics Tahoe 100M Perturbation Atlas
Description: Vemurafenib perturbation in CHP-212 cell line (Tahoe Therapeutics)
Set type: drug perturbation
Association: gene-drug perturbation associations by differential expression of gene following drug perturbation
Measurement: gene expression by RNA-seq

Increased expression (100):
IGF2 FMN1 PDE3A THSD4 SLIT2 FNDC3A VCL FLT1 TLE4 ADAMTS9 BPTF LPIN1 ANTXR1 VMP1 TRIO FAM107B NFAT5 BICD1 GPC5 LRFN5 NRIP1 MYCN DNM3 NCOR2 PTPRE
ZCCHC7 NFKB1 GBE1 ARHGAP9 PDE10A PPFIBP1 PDLIM5 EEF2 MAP3K1 RUNX1T1 STAT3 GLCCI1 KAT6A PITPNC1 SMAD3 ITGA2 SH3RF1 CSNK1A1 CEMIP2 TMTC2 DDX60L PTPRD RNASEH2A SLITRK6 STK38L
AGAP1 SDC2 RIGI PRKCA IMMP2L AMOTL1 EGR1 MYO9A HIVEP2 EIF2AK2 KCNT2 CEMIP DGKD TBC1D5 ASPM DUSP10 XKR6 ZNF521 MACF1 TGFB1 NPAS2 PSD3 PRKCE SPTAN1 CHRM3
SF3B3 BBS9 TBC1D8 CREBBP ATP10D DAND5 HUWE1 STAT1 ITCH DUSP16 THBS1 TIMP2 CAMSAP2 UHRF2 CAMK1D SETBP1 HNRNPC HNRNPDL SDCCAG8 FRMD4A EGFR PTPN14 MAN1A1 MYO1E SHB

Decreased expression (100):
DDX1, PTMA, GAPDH, HSPA5, VIM, TPT1, RPS24, HSP90B1, RPLP1, RPL19, COL1A1, RPL35A, FAM13A, COL3A1, NUCKS1, SYT1, RPS6, RPL31, NAMPT, RPL23, RPL34, WDR45B, UBR5, P4HB, RPS3,
AKAP12, SCD, EIF1, KDM3A, RPLP0, LMNA, HELZ, FTL, MEF2A, KPNB1, SETD5, GNAS, HSP90AA1, H3-3B, FNDC3B, ARID4B, RPS19, RAD21, PKM, RPL38, RPS11, NPEPPS, AHNAK, DTNA, S100A6,
NAP1L1, RPS8, OGA, MDM2, MSI2, FAM162A, TAF1D, NREP, HNRNPK, IRF2BP2, CD36, EIF4A1, CCNI, PNRC1, MEIS2, RPL32, CCDC47, HSP90AB1, CANX, PDIA3, LCORL, RIOK3, YWHAE, SLC25A36, RPS5,
ENO1, RPS21, ROBO2, PPP2R2A, NME2, LIMCH1, RBM39, IER3, XPR1, RPLP2, P4HA1, RPL12, RBPJ, HIF1A, PTK2, TRIB2, CDH2, RPL27, RPS27A, SRP72, USP3, RPS12, RPS29, HILPDA, PUM2
